CRCGN015_MCF10A.WT.HP_24H:K13
Homo sapiens, Harmonizome dataset Carcinogenome Chemical Perturbation Carcinogenicity Signatures

aspirin 99.3 um perturbation at 24 h in MCF10A.WT.HP (Carcinogenome)

Set type: small molecule perturbation
Association: gene-small molecule perturbation associations by differential expression of gene following small molecule perturbation
Measurement: gene expression by L1000 assay

Increased expression (27):
CHEK1, HOXA5, CCDC92, MAMLD1, CNPY3, KLHL21, AGL, IDE, KDM5D, NRIP1, RPL39L, EIF1AY, NOTCH1, DDX3Y, CDK2AP1, PRKCD, HLA-DRA, DDHD2, PLSCR3, COMP, SOCS5, IRX5, WDR37, PRR15L, SLC25A14,
TPD52L2, FPGS

Decreased expression (20):
MSN, GDF15, DNAJA3, PIK3C2B, ZRSR2, PARP2, CAB39, OSGEP, NVL, CCNB1, B3GAT1, MSMO1, LOC124905557, H1-4, ZNF506, SHC2, RBM34, APEX2, H1-3, MTERF4
